Organism: Homo sapiens
Source: Harmonizome dataset Carcinogenome Chemical Perturbation Carcinogenicity Signatures
Set type: small molecule perturbation
Association: gene-small molecule perturbation associations by differential expression of gene following small molecule perturbation
Measurement: gene expression by L1000 assay

Increased expression (51):
CCNF, AMDHD2, CIAO3, INPP4B, ADRB2, ABHD4, MEST, PPP1R13B, CXCL2, RRS1, SQOR, ABHD6, FZD7, ABCC5, DCUN1D4, NR3C1, PPARG, HDGFL3, RAB11FIP1, NR1H2, DYRK3, HPRT1, ADGRE5, GSTZ1, BPHL,
HEBP1, TRMT1L, CEBPE, HLA-DRA, SRGN, A4GALT, NUDT6, SKA1, SFTPB, OSGEP, INTS6, TESK1, POLR1E, KIF18A, CTDP1, PITX2, ANXA8L1, PGP, MORN1, BCL2L10, PPP1R10, NKG7, RAB40C, COPS7A, CPOX,
NEIL3

Decreased expression (53):
- IARS2 (isoleucyl-tRNA synthetase 2, mitochondrial)
- TLR4 (toll like receptor 4)
- CDC20 (cell division cycle 20)
- GNAS (GNAS complex locus)
- ZNF586 (zinc finger protein 586)
- CASP7 (caspase 7)
- KDM3A (lysine demethylase 3A)
- SLC7A5 (solute carrier family 7 member 5)
- VAT1 (vesicle amine transport 1)
- TRIB3 (tribbles pseudokinase 3)
- LDHD (lactate dehydrogenase D)
- CCNB2 (cyclin B2)
- IDH1 (isocitrate dehydrogenase (NADP(+)) 1)
- C2CD5 (C2 calcium dependent domain containing 5)
- ITGAE (integrin subunit alpha E)
- PKIG (cAMP-dependent protein kinase inhibitor gamma)
- SNX11 (sorting nexin 11)
- HMGCS1 (3-hydroxy-3-methylglutaryl-CoA synthase 1)
- HEATR1 (HEAT repeat containing 1)
- IFRD2 (interferon related developmental regulator 2)
- RGS2 (regulator of G protein signaling 2)
- PRPF4 (pre-mRNA splicing tri-snRNP complex factor PRPF4)
- PRSS58 (serine protease 58)
- MAP4K4 (mitogen-activated protein kinase kinase kinase kinase 4)
- ILK (integrin linked kinase)
- NR2F6 (nuclear receptor subfamily 2 group F member 6)
- PSMB10 (proteasome 20S subunit beta 10)
- H3-3A (H3.3 histone A)
- CR2 (complement C3d receptor 2)
- ZNF223 (zinc finger protein 223)
- LTN1 (listerin E3 ubiquitin protein ligase 1)
- CYP27B1 (cytochrome P450 family 27 subfamily B member 1)
- CLTC (clathrin heavy chain)
- FAH (fumarylacetoacetate hydrolase)
- SV2C (synaptic vesicle glycoprotein 2C)
- LCK (LCK proto-oncogene, Src family tyrosine kinase)
- CUZD1 (CUB and zona pellucida like domains 1)
- GDF3 (growth differentiation factor 3)
- LIN28A (lin-28 RNA binding posttranscriptional regulator A)
- ZNF419 (zinc finger protein 419)
- CD40LG (CD40 ligand)
- ZNF134 (zinc finger protein 134)
- PEAK1 (pseudopodium enriched atypical kinase 1)
- CD1B (CD1b molecule)
- FAM114A2 (family with sequence similarity 114 member A2)
- PRDM14 (PR/SET domain 14)
- COX7A2 (cytochrome c oxidase subunit 7A2)
- PRAMEF26 (PRAME family member 26)
- CCL11 (C-C motif chemokine ligand 11)
- CHRNA3 (cholinergic receptor nicotinic alpha 3 subunit)
- MS4A5 (membrane spanning 4-domains A5)
- CDH20 (cadherin 20)
- ZIC3 (Zic family zinc finger 3)

Gene list: CRCGN009_HEPG2_24H:L06
aspirin 1.24 um perturbation at 24 h in HEPG2 (Carcinogenome)
